Perturbed factor: HDGF (DataSet_04_059)
Organism: Homo sapiens
Source: KnockTF
Method: differential expression after knockdown or knockout of a transcription factor or cofactor; direction is not given

Most changed genes, in the source's order (500):
FZD3, SH3D19, SNORA40, KCNA6, ZC3H12D, ANKRD44, CDH8, CPLX2, BCAR1, ODAD3, HLA-DPA1, H4C11, KLHDC8A, MYH11, FAAH2, TBC1D10C, SYNPO, CITED4, SLC38A3, ZNF878, IL32, ITIH4, FGD2, DNAAF19, XAF1,
NCAM1, ADAMTSL3, SLC16A14, ZNF214, HTRA3, PNPLA3, PROM1, HPN, NBEA, FAS, PCDHB16, VLDLR, SLC22A17, DIP2C, ASB5, C9orf153, PIK3R2, CIMAP1D, RGL3, MYBPC3, ABHD1, CXADR, ZNF358, PGM1, B3GNT8,
POU2F2, SDK2, UBASH3B, COL8A2, HBQ1, RSPO4, DUOX1, BCL3, MYO3A, ATP8A2, TTC39C, TDRD6, THBS4, SRCIN1, PHLDA2, RFTN1, SCNN1A, LRRC25, GNRH2, CRIP2, TAS2R19, YBX2, IKZF2, MGAT4A, TSHZ3,
FCGR1A, NKAIN1, FBRSL1, MUC4, LIPA, MUC20, ROGDI, NTS, DISP2, ESPN, RTN4RL2, ADAT3, ANO2, VASH2, BRSK2, ITGA3, PDE10A, PTPN14, ARMC3, TMC4, PLEKHG5, TIGIT, KLHL25, BTLA, LPA,
SCARF2, GUSBP3, RCN3, HBG2, SHC2, CD4, TWIST1, SLC5A11, MCTP1, MGAM, PRRT2, TNS3, SOD3, KCNH8, PSG4, MLXIPL, ATP6V0C, LOC100294362, SLAIN1, NOS3, ZBTB20, NMT1, ZNF596, CRTC1, CHRNB4,
MRO, FAM110B, PCP2, PXT1, ZNF676, STRC, SCRT1, FXYD1, SLC39A4, SH2D3C, COL9A2, MLC1, AIFM3, COL6A1, H2AC15, ASB9, ZNF385B, ATAD3C, ITGB4, RGS14, ABCG4, SATB1, SYS1-DBNDD2, FHIP1A, HDGF,
ABTB2, ADAMTS10, REXO1, CCDC85B, NRGN, PTGDS, ZNF516, LTBP2, CABLES1, GCNT3, KCNMA1, PPEF2, RTKN2, RP1L1, PKD1L3, HSPB1, AEBP1, CDC42EP2, MASP2, F13B, TRIM15, LENG8, SCAND1, NPHS1, NFIC,
EFR3B, CLIP4, PURG, ADAMTSL1, PLA2G2C, SAP25, CDC42EP1, FOXP3, MAFA, HMX3, AKAP3, PI16, FGD3, FAM174C, CLDN9, ADAP2, LOC100379224, BCAM, LAMA2, EBF1, ZNF865, LOC100130950, PRRT1, CTXN1, PRR22,
ZNF296, DBN1, CORO1B, NOC4L, CEACAM1, KIAA1217, HAPLN2, CDHR4, NOXA1, GPX5, CTSO, PRAF2, GAL3ST1, PSMA2, KIF17, PADI4, SPI1, SERPING1, KCTD17, MS4A13, FGF22, ABCA2, HBD, PLPP1, JAML,
SLCO3A1, PITX1, HBA1, PARP10, KLK8, BST1, ATP8A1, TIMP4, RNF208, C1orf159, PPP1R16A, CT45A2, RND3, CEACAM19, WFIKKN1, PLEKHG6, SLC4A8, PLS3, GALNTL5, APOA4, DRC3, ST6GALNAC3, TBC1D3B, ZFP91-CNTF, H3C12,
RIN1, CASKIN1, TOMM7, SERINC2, MMP25, ATN1, SLC13A4, TEX13A, TBXAS1, CRTC2, TCEAL5, LCN12, CYTH4, ANKRD20A4P, PDLIM4, ICAM5, PDK2, APP, TMEM52, NDUFB7, SPIB, SYN1, ATP2B3, GNAO1, COL12A1,
PPL, SH3TC1, NACAD, DUOX2, SLC26A7, PPP1R3A, SLFN11, KCNE1, RNASE4, SLC2A14, CLIP3, H2AC12, PPP1R10, MSR1, DPP7, EID3, NHERF1, ST14, PKD1, SP2, DLX4, SEMA3B, GLIS2, AMH, TPPP3,
LRRC43, ATP1A2, CUBN, TUBA3E, CFAP144P1, SNHG5, TICAM1, HHAT, VEGFC, TRIM74, PALM2AKAP2, LRP5, PPP1R3C, COMMD8, BAIAP2L2, BATF, TPST1, ALDH16A1, CLEC4M, LYPD5, MDGA1, L1CAM, MBLAC1, SMAD1, H2AZ1,
MTCH2, TRAPPC5, TSPAN6, VCAN, MTUS1, BCAN, GLT1D1, PSD3, DGKI, H2AC18, PRR19, RPL31, LINC03040, CD247, LAMP3, INSRR, MTCP1, SF3A1, DDX60, PDLIM3, CTLA4, TBC1D16, SATL1, RHPN1, SYTL2,
VASN, MTSS1, SLC25A26, HTR2C, ATXN7, CXCL1, JUNB, H2AC17, GPR137, ZNF385D, IGF2, FAM90A1, ARL8A, RAB7A, MVP, RBM44, CATSPERB, OGG1, PABPN1L, FLT3LG, GATA3, ACD, PRR12, DGCR6, TUBB2B,
CIZ1, SPEG, SHISA4, ZNHIT2, PRR4, DSCR10, HLA-C, FOXP4, SCN4A, NPC1L1, CTTNBP2, RIN3, SALL4, SMYD1, OPRL1, ETS1, ADAMTS17, CCDC40, LEFTY2, ETNK2, DDX4, C16orf86, WDR64, TRPV3, OR1F1,
KRT2, ZNF843, GPC5, SLC17A8, MESP2, IL17REL, SH2D5, UGT2B15, B3GNT6, LOC100268168, KRT222, PAPOLB, MRC1, RAB3A, RAC3, PRSS8, MDH1, POLR2L, FAM3B, TMPRSS11B, DENND1C, TBX1, LSM5, COL6A2, CD101,
IGLON5, MUC12, ZNF524, DNASE1L2, SRRM3, FAM133B, R3HCC1, CNN3, KCP, P2RY4, ZNF546, POU5F1, SSC5D, ALDH3A2, TMSB4X, ZNF213, DCST2, NFASC, FSTL5, INCA1, PILRA, ZDHHC12, MXD3, WWC1, ARC,
NICOL1, TAS2R31, LOC374443, MED16, LRRC4B, SNAI3, ATP8B4, OCLM, VCX3A, COX16, ARHGAP33, TG, SLC7A5P1, RASSF7, LY6G6C, TPRXL, SGTA, RPL28, HSPB8, PRKCE, FCER1A, SCRT2, KIFC2, CATSPER3, SH3GL1,
MUC15, TTYH3, POLR2J, CPLX1, UFSP1, ARHGEF5, TUBA3D, RAPGEF4, FGD1, TMEM59L, CYTIP, SORL1, SLC13A5, PLA2G4D, HSPA12A, UNC5C, ATP2A1, CIC, GRIN2D, IFITM2, RSPH4A, BIN1, ZNF628, SLC12A5, ACTA1
